Set: CPC019 A375 6H-BRD-K03651937-10.0
Species: Homo sapiens
Database: Enrichr library LINCS L1000 Chem Pert
Set type: genes differentially expressed after treatment with a drug or compound
Resource: https://clue.io/

Up-regulated or higher (19):
- AKT1 (AKT serine/threonine kinase 1)
- CALM1 (calmodulin 1)
- CNTN1 (contactin 1)
- ULK2 (unc-51 like autophagy activating kinase 2)
- CDKN2D (cyclin dependent kinase inhibitor 2D)
- C5 (complement C5)
- DGCR6L (DiGeorge syndrome critical region gene 6 like)
- CASS4 (Cas scaffold protein family member 4)
- DENR (density regulated re-initiation and release factor)
- FLNA (filamin A)
- CYP4A11 (cytochrome P450 family 4 subfamily A member 11)
- ARHGAP35 (Rho GTPase activating protein 35)
- BABAM2 (BRISC and BRCA1 A complex member 2)
- FLT1 (fms related receptor tyrosine kinase 1)
- CLDN7 (claudin 7)
- CEP97 (centrosomal protein 97)
- MISP (mitotic spindle positioning)
- CGREF1 (cell growth regulator with EF-hand domain 1)
- CRY2 (cryptochrome circadian regulator 2)

Down-regulated or lower (10):
NRSN2 HLA-DMA NRTN LINC01565 DDX28 IL6ST CORO2B PRPF18 HNRNPH2 TLE1
